Ubiquitinated Soluble Proteins In The Brains Of Q175 Mice PMID31138642
Homo sapiens, Enrichr library HDSigDB Human 2021

Study: PMID:31138642
Set type: gene signatures collected for Huntington's disease research
Resource: https://www.hdinhd.org/

Genes (207):
AAK1, ABCA3, ABCA5, ABCF3, ACO1, ACSBG1, ACSL6, ACTR1A, ACTR2, ACVR1B, AKAP12, ANK2, ANXA2, ANXA2P2, AP3B2, ARL8A, ATP1B2, ATP2B1, ATP2B2, ATP2B4, ATP6V0A1, ATP6V1A, ATP8A1, ATP9A, BASP1,
CACNA1B, CACNA1E, CALM2, CALM3, CAMK2B, CASK, CBX3, CCDC50, CCT6A, CCT8, CELF4, CLCN6, CLIC4, CLTC, CMPK1, CNNM2, CNNM3, CNRIP1, CSF1R, DAG1, DDHD2, DDI2, DENND5B, DIABLO, DNAJA1,
DNAJA2, DNAJB2, DPYSL3, EEF1B2, EIF4A2, EPB41L1, EPB41L2, EPS15L1, ERMN, FAAH, FAF1, FASN, FCER1G, FIS1, FLOT2, FLT1, FUNDC2, GAP43, GDI2, GJA1, GJC3, GNAO1, GNAQ, GNAS, GOLGA7B,
HINT1, HSBP1, HSDL1, HSPA8, HTT, IMPDH1, ITCH, ITM2B, ITPR1, KCNH5, KCNJ16, KIF1A, KIF5C, LDHA, LTN1, MAP1B, MAP2, MAP4, MARCHF8, MARCKS, MIB1, MIEF2, MINK1, MLLT11, MPPE1,
MTCL3, MVB12B, NAMPT, NAP1L4, NAPA, NCAM1, NCAM2, NEDD4L, NEURL4, NMNAT2, NPEPPS, PABPC1, PABPC3, PACSIN1, PAFAH1B1, PALM, PCNX4, PDE2A, PEA15, PEG3, PFKM, PFKP, PGK1, PLD3, PLPPR4,
PLSCR1, PLXNA1, PLXNC1, PPM1B, PPT1, PRKAR2A, PSAP, PSD3, PSMC2, PSMD2, PSMD3, PSMD4, PSME2, PTPRG, RABAC1, RAD23B, RBBP7, RDH14, RGS19, RGS20, RNF141, RPL17, RPS3, RPSA, RPSA2,
SCG2, SCN2B, SCN8A, SEPTIN4, SF3B3, SFR1, SLC12A2, SLC16A1, SLC1A2, SLC39A10, SLC4A4, SLC6A1, SLC7A14, SLC8A1, SLC8A2, SLC9A7, SPART, SPHKAP, SPTAN1, SQSTM1, SRSF3, STAM, STX7, STXBP1, SYNGR3,
SYNJ1, SYT1, SYT2, SYT5, TBCB, TCAF1, TGFBRAP1, THOP1, TMEM87A, TMX3, TOM1L2, TPP2, TUBB2A, TUBB2B, UBA2, UBE2E1, UBE2O, UBE4B, UBQLN2, USP25, USP33, USP5, USP9X, USP9Y, VAT1,
VCP, WDR1, WDR48, WWP1, YWHAE, YWHAZ, ZDHHC8
